Organism: Homo sapiens
Source: Enrichr library LINCS L1000 Chem Pert
Set type: genes differentially expressed after treatment with a drug or compound
Resource: https://clue.io/

Up-regulated or higher (4):
CD6, COG7, CPA2, FAM53B

Down-regulated or lower (4):
- ANKRA2 (ankyrin repeat family A member 2)
- DTX2 (deltex E3 ubiquitin ligase 2)
- NTRK2 (neurotrophic receptor tyrosine kinase 2)
- TM9SF1 (transmembrane 9 superfamily member 1)

Gene set: CPC001 VCAP 6H-xaliproden hydrochloride-10.0
